# Lipoic acid_NCI-H2347

Organism: Homo sapiens
Source: Harmonizome dataset Tahoe Therapeutics Tahoe 100M Perturbation Atlas
Set type: drug perturbation
Association: gene-drug perturbation associations by differential expression of gene following drug perturbation
Measurement: gene expression by RNA-seq

Lipoic acid perturbation in NCI-H2347 cell line (Tahoe Therapeutics)

Increased expression (100):
IGFBP3 SAMD4A GRB10 FTL PABPC1 FTH1 HSP90B1 VEGFA P4HA1 ZSWIM6 APLP2 RAB7A GBE1 GOLGB1 LIMCH1 LDHA ANXA2 TTC3 PPARD PLOD2 KDM5B ARIH1 SEC31A EFNA5 CD109
DTNA MDM2 FNIP1 PCBP2 CTBP2 POLR2A ARF4 PPP1R13B RABGEF1 ANKRD11 MGAT5 ABL2 TIMP2 UBE2H VIM STC2 TNFRSF10B KMT2C PPP1R15A DYNC1H1 FNBP4 FLNB QSOX1 KDM2A TNFRSF10D
EEF2 CLDN4 MCL1 KIAA1217 MICAL3 AHNAK2 PFKFB4 RAD51B SPTAN1 MAP3K9 FAM13A LOXL2 INTS6 AGAP1 GFPT1 ZBTB20 MAP3K13 MYO1E KLHL24 USP53 BAG6 SKAP2 TSC22D2 GLRX UPP1
ATOSA RERE PRKCA RREB1 ACBD3 SLC2A3 ATP11A FBXO11 TNRC6B HDAC9 EIF2S2 KLF7 TANC2 EGR1 GNPDA1 BDP1 EGFR CERT1 SDCBP RPL35A FUS RPRD2 SLC9A1 ATXN1 FHIP1A

Decreased expression (100):
- FN1 (fibronectin 1)
- ASPH (aspartate beta-hydroxylase)
- DCBLD2 (discoidin, CUB and LCCL domain containing 2)
- NAMPT (nicotinamide phosphoribosyltransferase)
- NPM1 (nucleophosmin 1)
- ITGA2 (integrin subunit alpha 2)
- S100A6 (S100 calcium binding protein A6)
- TMSB4X (thymosin beta 4 X-linked)
- GAPDH (glyceraldehyde-3-phosphate dehydrogenase)
- LAMC2 (laminin subunit gamma 2)
- TOP2A (DNA topoisomerase II alpha)
- YWHAZ (tyrosine 3-monooxygenase/tryptophan 5-monooxygenase activation protein zeta)
- TPT1 (tumor protein, translationally-controlled 1)
- HMGB2 (high mobility group box 2)
- CALM2 (calmodulin 2)
- ERO1A (endoplasmic reticulum oxidoreductase 1 alpha)
- NUCKS1 (nuclear casein kinase and cyclin dependent kinase substrate 1)
- HIF1A (hypoxia inducible factor 1 subunit alpha)
- ATP1B1 (ATPase Na+/K+ transporting subunit beta 1)
- RAD21 (RAD21 cohesin complex component)
- HSPA5 (heat shock protein family A (Hsp70) member 5)
- PGK1 (phosphoglycerate kinase 1)
- ACTG1 (actin gamma 1)
- PTMA (prothymosin alpha)
- CTNNB1 (catenin beta 1)
- TFG (trafficking from ER to golgi regulator)
- UBC (ubiquitin C)
- TMSB10 (thymosin beta 10)
- S100A10 (S100 calcium binding protein A10)
- MSMO1 (methylsterol monooxygenase 1)
- RPL32 (ribosomal protein L32)
- DSG2 (desmoglein 2)
- HSPA8 (heat shock protein family A (Hsp70) member 8)
- RPL34 (ribosomal protein L34)
- RPS2 (ribosomal protein S2)
- KRT18 (keratin 18)
- STAT1 (signal transducer and activator of transcription 1)
- CD2AP (CD2 associated protein)
- TBL1XR1 (TBL1X/Y related 1)
- NFKB1 (nuclear factor kappa B subunit 1)
- TM4SF1 (transmembrane 4 L six family member 1)
- HNRNPA2B1 (heterogeneous nuclear ribonucleoprotein A2/B1)
- ITGB1 (integrin subunit beta 1)
- CAPN2 (calpain 2)
- RPL19 (ribosomal protein L19)
- ARL6IP1 (ARL6 interacting reticulophagy regulator 1)
- HSP90AB1 (heat shock protein 90 alpha family class B member 1)
- TKT (transketolase)
- ADAR (adenosine deaminase RNA specific)
- ZFAND6 (zinc finger AN1-type containing 6)
- RPS24 (ribosomal protein S24)
- RPL11 (ribosomal protein L11)
- MAL2 (mal, T cell differentiation protein 2)
- TMEM123 (transmembrane protein 123)
- EIF4G2 (eukaryotic translation initiation factor 4 gamma 2)
- RPL4 (ribosomal protein L4)
- GPX4 (glutathione peroxidase 4)
- SDC4 (syndecan 4)
- DHX15 (DEAH-box helicase 15)
- ANLN (anillin, actin binding protein)
- MKI67 (marker of proliferation Ki-67)
- KRT7 (keratin 7)
- ALCAM (activated leukocyte cell adhesion molecule)
- SMG7 (SMG7 nonsense mediated mRNA decay factor)
- TXNRD1 (thioredoxin reductase 1)
- STARD4 (StAR related lipid transfer domain containing 4)
- LY6E (lymphocyte antigen 6 family member E)
- RACK1 (receptor for activated C kinase 1)
- PPP2R2A (protein phosphatase 2 regulatory subunit Balpha)
- CLINT1 (clathrin interactor 1)
- CCND1 (cyclin D1)
- RPL7 (ribosomal protein L7)
- RPS21 (ribosomal protein S21)
- ELF3 (E74 like ETS transcription factor 3)
- RPL12 (ribosomal protein L12)
- RPL15 (ribosomal protein L15)
- LYN (LYN proto-oncogene, Src family tyrosine kinase)
- CDK17 (cyclin dependent kinase 17)
- PAPOLA (poly(A) polymerase alpha)
- POTEF (POTE ankyrin domain family member F)
- SLC38A1 (solute carrier family 38 member 1)
- YBX3 (Y-box binding protein 3)
- RPL17-C18orf32 (RPL17-C18orf32 readthrough)
- RPLP0 (ribosomal protein lateral stalk subunit P0)
- TPX2 (TPX2 microtubule nucleation factor)
- EPCAM (epithelial cell adhesion molecule)
- LOC112694756 (uncharaterized LOC112694756)
- CDC50A (cell division cycle 50 P4-ATPase accessory subunit A)
- TUBA1B (tubulin alpha 1b)
- TNIP1 (TNFAIP3 interacting protein 1)
- RPL26 (ribosomal protein L26)
- TRIO (trio Rho guanine nucleotide exchange factor)
- MATR3 (matrin 3)
- PEG10 (paternally expressed 10)
- RPLP2 (ribosomal protein lateral stalk subunit P2)
- RPS12 (ribosomal protein S12)
- RYBP (RING1 and YY1 binding protein)
- H3-3B (H3.3 histone B)
- RPS23 (ribosomal protein S23)
- TAF1D (TATA-box binding protein associated factor, RNA polymerase I subunit D)
